# BUB1B knockdown 96h HCC515

Organism: Homo sapiens
Source: Enrichr library L1000 Kinase and GPCR Perturbations
Set type: genes differentially expressed after knockdown, knockout, mutation or overexpression of the named gene
Resource: https://clue.io/

Up-regulated or higher (300):
PRKCH, RPL7A, EPHA1, GAD2, EEA1, TBC1D22B, BRSK2, GLRA1, XYLB, TADA2A, DBT, RPS10, LMTK2, GDF11, H2BC11, FZD8, LOC440792, PTPRT, FGF22, OTUD7B, OLAH, FAM76A, ZKSCAN8, TEX15, ORC1,
INCENP, PRKAA2, GAPDHS, COPA, ZCCHC4, GPR173, SPACA1, DNAH9, TNPO2, TMED7, ZNF286A, MAFB, RECQL5, ZNF480, IPO8, H3C6, DYRK1A, CHRNB2, ENTPD7, CABP2, H2AC15, CCDC40, ARK2N, FAM215A, ATP2B4,
DNAAF8, PTPRN, FDPS, LGALS14, CDH20, RUBCN, TPT1, JAK3, FUT9, RPL10L, MCFD2, SLC38A1, TEX12, LCT, GSC2, ZFYVE9, EXT1, MAU2, GDPD2, ZNF205-AS1, RPN1, DOC2A, RPS14, ANKMY1, CDKN2D,
PLCH1, PACRG, NUP50, EPN1, ANKFY1, SSTR1, IDS, CDKL1, CCT8L2, USP53, ZXDB, GRTP1, SPRYD7, HS3ST1, IGH, TOP3B, KLHL22, ABCB8, ULBP1, NDST1, ASCL3, EXOC7, CFAP46, PPP2R5D, OR3A3,
ZNF471, ETV3, CMKLR2, ADGB, PRKAG2, HPCAL4, CHML, CCDC71, PAX3, ABCC9, RPS3A, LY6G6E, TLX2, LATS1, SLC6A9, MAP3K13, ENSA, BTRC, ZNF771, LOC646934, NEU2, TAF1, NPR1, RIBC2, H2BC14,
CDK20, MAT2A, RPL23A, OR2J2, MYF5, GJA9, MGAT5, SLC25A42, SUN1, ZC3H11A, ZNF205, PHF24, LCOR, ADRA1A, ARNT, BTN2A1, EPB41L5, B4GALT1, MED31, DTNB, TSPAN8, AKAP9, PRR3, KPTN, KRT32,
PAFAH1B1, RPS18, LOC79999, GRIA3, PPARA, VPS53, CRACDL, NR5A1, ACOX1, LOC100287483, NPY4R, IFT27, ATP2A2, CEP350, CGGBP1, SHISAL1, SORT1, XPNPEP3, MAML3, CELF3, RGS6, BTC, YY2, CRYBG2, NEU3,
PCDHB17P, JPH2, SLC26A1, MSH4, LDAF1, TICAM1, BICDL1, CYP51A1, TSPAN2, BAIAP3, PIN1P1, SHC3, RPS5, AVPR2, PDCD1, PPP4C, JRK, VENTX, ADAM20, CTNS, STK4, RPL5, SCO2, SLC25A1, CFAP43,
RPL19, ATXN7L1, ZNF460, LRAT, METTL16, MLLT10, MRPS14, ZSWIM1, GABRB2, SFT2D2, CCDC186, NCAPH2, NPFFR1, AAK1, CRYGB, TOP3A, DCAF17, GADD45A, GNRH1, CDKL5, CDC14A, GPR75, DHCR7, RAD51B, DMAC2L,
DRD3, RAP1GAP, TAOK2, RAPSN, ATP8B3, NECTIN1, KLHL7, COL4A1, EWSR1, OR10C1, RNF32, ADRA1B, H4C8, TES, GPR50, XIAP, PPY2P, CSNK1G1, HRK, PCDHA5, ATP2B3, YOD1, ACBD3, SLC7A10, H3-4,
SCN2B, NR3C1, CCS, P4HA2, SLC16A8, AMIGO2, ZNF142, MIA2, KDM4A, SFSWAP, HDAC6, KDM5A, RPS15, CHRNB4, ZSCAN12, TPSG1, RRP8, KDSR, OCRL, FUT5, NOP14-AS1, ATF6B, SPATA1, KSR1, HLA-DMA,
ZMYND10, MAST1, PKD2L2, TMEM59L, CHRNA4, FRMD8, BAHCC1, OR7C1, CCDC144A, CNNM1, CCNK, ZNF221, RPS6, ZBTB33, MASP1, SHMT1, RNF17, CRHR1, EXO5, FAM20B, SLC25A23, MMP11, OR2B6, WASL, SIKE1

Down-regulated or lower (300):
AAAS, ADAM30, ADPRH, AGPAT4, AIMP1, ALDOAP2, AMBN, ANKRD26, ANXA2P3, ANXA4, AP3S2, APCS, ARG2, ARHGAP33, ARMCX4, ARMH3, ATP10B, ATXN8OS, B4GALT7, BET1L, BLVRA, BRS3, BTBD7, BUB1, C10orf95,
C9orf40, CABP5, CAPN10, CAPN11, CARD10, CASC3, CASP4, CCNE1, CD300C, CD44, CD84, CDC20, CEACAM3, CELSR3, CENPO, CEP104, CEP162, CEP164, CFAP74, CHRNA6, CHRNE, CIITA, CLASP2, CNTLN, COQ6,
CPED1, DCAF13, DCAF8, DDR1-DT, DERA, DHX30, DIPK1A, DKFZP434C153, DLX4, DMP1, DNAH3, DPAGT1, DTX2, EFCC1, ELAC2, EPS8L3, ERC2-IT1, ERCC8, ERICH1, EXOSC7, FAM114A2, FAM120C, FAM66D, FANCA, FGF17,
FGF21, FLJ11292, FLJ11710, FMO6P, FN3K, FOXM1, FOXP3, FSTL4, GABRA4, GABRG3, GABRR2, GAGE1, GDF15, GFOD3P, GIP, GJB3, GLRX3, GM2A, GMIP, GOLGA6A, GRM4, GTF2A2, GTPBP3, H6PD, HIF3A,
HS3ST3B1, IBA57, IDUA, IL23A, IQCB1, IRF5, ITPK1, KANK1, KCNMB2, KDM4D, KLHDC2, KRT18, LAP3, LGALS4, LILRA6, LILRB1, LILRB4, LINC00474, LINC01711, LOC100128640, LOC100507284, LOC100507424, LOC254896, LOC647070, LOC79015,
LONRF3, LRCH1, LY6G5C, MAGEC3, MAP3K14, MAPK4, MAPK8IP3, MAPKAPK5, MAST2, MAT1A, MCF2L-AS1, MERTK, MIER2, MKRN3, MLH3, MMP19, MMP20, MRPL19, MRPL34, MTHFS, MTOR, MTRR, MYO5A, MYO9B, MYOZ3,
MYT1, NAA80, NAALADL1, NADK, NAGLU, NALF2, NCOR2, NDST3, NKX6-1, NMT1, NPHP4, NPL, NR2F6, NR6A1, NT5E, NUDT7, NUMB, NUP214, NXF2, OR12D2, OR52A1, OR7A17, OTOF, OTOR, PAFAH1B2,
PAX8, PCNX2, PEX1, PEX7, PF4V1, PHAF1, PHF20L1, PIDD1, PIK3C2B, PIK3C2G, PILRA, PKLR, PKNOX1, PLEKHA8P1, PLEKHM1, PMFBP1, PNO1, POU6F1, PRDM5, PRDM9, PRKCA, PROC, PRY, PSG11, PVT1,
R3HDM1, RAD17, RARB, RBM12B-AS1, RECK, RFNG, RGSL1, RIOX2, RNF2, RNPEPL1, ROR2, RPAP1, RPS6KC1, RRH, RRN3P1, RRP1, RTEL1, RTN2, SARDH, SDK2, SETDB1, SH2D3A, SH3BP2, SHB, SIGLEC7,
SIN3B, SIRPB1, SLC11A1, SLC13A4, SLC18A1, SLC19A4P, SLC35H1, SLC9A5, SLCO1A2, SMARCD1, SMG9, SNX27, SNX29, SPDEF, SPN, SPTLC3, SSX3, SSX7, ST3GAL2, ST8SIA2, STX11, STX2, SUPT6H, TAAR2, TAF9,
TAFAZZIN, TBC1D30, TCOF1, TDRD3, TEX11, TFDP3, TIMELESS, TIMM17B, TIMM8A, TNKS, TP53AIP1, TP63, TRAM2, TRBC2, TRIM62, TRMT61B, TRPV5, TSSC4, TTC12, TUBB1, TXNRD3, UBIAD1, UBOX5, UMPS, VAC14,
VPS26C, VPS8, VRK2, WASHC5, WDR55, WNT10B, WNT2B, WNT8B, WRAP73, YIF1B, ZAP70, ZBTB25, ZCCHC14, ZFP37, ZIC4, ZMIZ2, ZNF235, ZNF276, ZNF37BP, ZNF385D, ZNF442, ZNF506, ZNF609, ZNF76, ZWINT
